Set: CA-56-GE89_10uM
Species: Homo sapiens
Database: Harmonizome dataset NIBR DRUG-seq U2OS MoA Box Gene Expression Profiles
Description: Dose=10uM, 7-Deaza-2'-C-ethynyladenosine (Novartis, 44633776)
Link: https://pubchem.ncbi.nlm.nih.gov/compound/44633776
Set type: drug perturbation
Association: gene-drug perturbation associations by differential expression of gene following drug perturbation
Measurement: gene expression by RNA-seq

Increased expression (22):
BLVRB MVP FBXW5 TMEM151B HSPB1 PSMB3 GADD45GIP1 MT1E LGALS1 KLHDC3 NDUFS7 SSNA1 YDJC YWHAB CCNI NUDC RPL18A EIF3G FAU TIMM44 SPCS1 NDUFS8

Decreased expression (10):
TPM1 POTEF SPARC MCM3 PGK1 HNRNPA2B1 ACTG1 CALM2 SRSF9 ID1
